Organism: Homo sapiens
Source: Harmonizome dataset Tahoe Therapeutics Tahoe 100M Perturbation Atlas
Set type: drug perturbation
Association: gene-drug perturbation associations by differential expression of gene following drug perturbation
Measurement: gene expression by RNA-seq

Increased expression (100):
- LMO7 (LIM domain 7)
- RNF213 (ring finger protein 213)
- B2M (beta-2-microglobulin)
- INTS6 (integrator complex subunit 6)
- SPTBN1 (spectrin beta, non-erythrocytic 1)
- EGR1 (early growth response 1)
- FOS (Fos proto-oncogene, AP-1 transcription factor subunit)
- EXT1 (exostosin glycosyltransferase 1)
- ZSWIM6 (zinc finger SWIM-type containing 6)
- AKAP13 (A-kinase anchoring protein 13)
- RAB7A (RAB7A, member RAS oncogene family)
- EZR (ezrin)
- ANXA2 (annexin A2)
- SMAD3 (SMAD family member 3)
- LCN2 (lipocalin 2)
- P4HB (prolyl 4-hydroxylase subunit beta)
- EPSTI1 (epithelial stromal interaction 1)
- MYO1E (myosin IE)
- CYP3A5 (cytochrome P450 family 3 subfamily A member 5)
- TMC5 (transmembrane channel like 5)
- TSC22D1 (TSC22 domain family member 1)
- ERN1 (endoplasmic reticulum to nucleus signaling 1)
- FNDC3B (fibronectin type III domain containing 3B)
- VMP1 (vacuole membrane protein 1)
- AREG (amphiregulin)
- EPS8 (EGFR pathway substrate 8, signaling adaptor)
- SPAG9 (sperm associated antigen 9)
- PLSCR2 (phospholipid scramblase 2)
- PPP1R15A (protein phosphatase 1 regulatory subunit 15A)
- DNAJC15 (DnaJ heat shock protein family (Hsp40) member C15)
- MCL1 (MCL1 apoptosis regulator, BCL2 family member)
- ASPH (aspartate beta-hydroxylase)
- ARIH1 (ariadne RBR E3 ubiquitin protein ligase 1)
- NDRG1 (N-myc downstream regulated 1)
- FOSB (FosB proto-oncogene, AP-1 transcription factor subunit)
- TJP1 (tight junction protein 1)
- HKDC1 (hexokinase domain containing 1)
- ERO1A (endoplasmic reticulum oxidoreductase 1 alpha)
- STS (steroid sulfatase)
- IFI6 (interferon alpha inducible protein 6)
- HMGCS1 (3-hydroxy-3-methylglutaryl-CoA synthase 1)
- SLC2A1 (solute carrier family 2 member 1)
- KYNU (kynureninase)
- MORF4L2 (mortality factor 4 like 2)
- HIVEP2 (HIVEP zinc finger 2)
- DUSP10 (dual specificity phosphatase 10)
- NFAT5 (nuclear factor of activated T cells 5)
- MBNL2 (muscleblind like splicing regulator 2)
- SYNE2 (spectrin repeat containing nuclear envelope protein 2)
- IRF1 (interferon regulatory factor 1)
- SIK3 (SIK family kinase 3)
- STAT3 (signal transducer and activator of transcription 3)
- CTNNB1 (catenin beta 1)
- VEGFA (vascular endothelial growth factor A)
- BAIAP2L1 (BAR/IMD domain containing adaptor protein 2 like 1)
- HSP90AA1 (heat shock protein 90 alpha family class A member 1)
- RBM47 (RNA binding motif protein 47)
- DSCAM (DS cell adhesion molecule)
- MCU (mitochondrial calcium uniporter)
- BLZF1 (basic leucine zipper nuclear factor 1)
- UBAP2 (ubiquitin associated protein 2)
- RBCK1 (RANBP2-type and C3HC4-type zinc finger containing 1)
- CATSPERB (catsper channel auxiliary subunit beta)
- DIAPH1 (diaphanous related formin 1)
- ITGA2 (integrin subunit alpha 2)
- TM4SF19 (transmembrane 4 L six family member 19)
- UBC (ubiquitin C)
- ZNF292 (zinc finger protein 292)
- PDIA3 (protein disulfide isomerase family A member 3)
- TRIM2 (tripartite motif containing 2)
- ATF6 (activating transcription factor 6)
- SP100 (SP100 nuclear body protein)
- PKM (pyruvate kinase M1/2)
- CCNL1 (cyclin L1)
- LRCH1 (leucine rich repeats and calponin homology domain containing 1)
- ERBIN (erbb2 interacting protein)
- MX1 (MX dynamin like GTPase 1)
- MGAT5 (alpha-1,6-mannosylglycoprotein 6-beta-N-acetylglucosaminyltransferase)
- PHACTR4 (phosphatase and actin regulator 4)
- SEC31A (SEC31 homolog A, COPII component)
- IFI27 (interferon alpha inducible protein 27)
- ANXA1 (annexin A1)
- GK (glycerol kinase)
- RND3 (Rho family GTPase 3)
- SEPTIN9 (septin 9)
- CDHR2 (cadherin related family member 2)
- CALR (calreticulin)
- MT2A (metallothionein 2A)
- N4BP2L2 (NEDD4 binding protein 2 like 2)
- TMEM65 (transmembrane protein 65)
- GULP1 (GULP PTB domain containing engulfment adaptor 1)
- PITPNC1 (phosphatidylinositol transfer protein cytoplasmic 1)
- PRKCA (protein kinase C alpha)
- LPP (LIM domain containing preferred translocation partner in lipoma)
- SIPA1L2 (signal induced proliferation associated 1 like 2)
- TOP1 (DNA topoisomerase I)
- JUN (Jun proto-oncogene, AP-1 transcription factor subunit)
- NABP1 (nucleic acid binding protein 1)
- ZBTB43 (zinc finger and BTB domain containing 43)
- TSC22D2 (TSC22 domain family member 2)

Decreased expression (100):
SNTB1, RNF43, TPT1, RUNX1, ZMYND8, PARP4, RPS6, BTBD9, PERP, ZMYM2, NAALADL2, TMEM62, HSPA5, PDE4D, PRELID2, NCKAP5, PAN3, TOP2A, MECOM, BICRAL, FOXP1, NPSR1, AOPEP, DIAPH3, RABGAP1L,
SPRED1, SERINC5, NKD1, RPS3, ARL6IP1, RPL35A, PATJ, MKI67, BRCA2, H1-0, AHNAK, ZDHHC20, RASSF6, DDX17, TNRC6B, FMN1, EGLN3, RHOBTB3, ADD3, STAT1, ZBTB20, CENPF, CPEB4, WSB1, EPHB2,
HIF1A, SLC12A2, ZKSCAN1, TFF3, ARHGEF38, WWOX, EHF, PTMA, RBM26, RPLP1, RPL7L1, NRIP1, PHF3, CLYBL, NEBL, ITFG1, HDAC4, KLF3, PLCB1, RBM39, RPLP0, UBAC2, TNS4, SMYD3, MPHOSPH8,
IGF1R, RACK1, GNAS, RPL13A, UTY, CSTPP1, RPL7, DHRS3, RPL34, SLC2A12, ARFGEF2, RPL11, IRF2BP2, RFC3, MEIS2, RPS24, XAF1, ABHD2, CD164, ZBTB7C, RPL26, PUM2, ARHGAP32, MICU2, RPS8

Gene list: Ixazomib_COLO 205
Ixazomib perturbation in COLO 205 cell line (Tahoe Therapeutics)
